Cell-essential genes and growth restrictive genes in HBL-1
Homo sapiens, BioGRID ORCS

The authors screened lymphoma cell lines and determined which genes are significantly enriched or depleted after 14 doublings.

Cells: HBL-1 (Diffuse Large B-cell Lymphoma Cell)
Setup: Timecourse, 14 Doublings
Phenotype: cell proliferation
Library: GECKO v2 (CRISPRn, knockout, Cas9)
Format: Pool, positive and negative selection
Genes scored: 18862
Analysis: Mann-Whitney U test
Hit criterion: Score.2 (FDR) < 0.05
Study: Reddy A (2017), PMID 28985567

Hits (416):
RPL41 CIAO2B POLG2 ZC3H3 TRMT112 EIF1AX RABGGTB NDUFB10 HNRNPA1 IRAK1 CAPZB CARD11 SUZ12 COQ2 PTPMT1 PGP CWC22 CTU2 RELA CRCP TUBG1 RPL11 GATAD1 RHOA TBCA
ATP5ME MYD88 NBPF11 PCNA DHX33 MRPL53 NDUFAF3 CD79A MRPS24 SOD2 MRPL4 NARS2 ATP5PO NDUFA1 TEN1 PHIP ALDOA MSI2 ELP3 WDR1 EIF6 EXOSC2 RPL3 RRAGA IARS2
ATP6V0C TUFM BCL2 UBE2M CMIP SDHD EIF2B4 NELFB POLR2D MRPS2 RPS11 RPL18A MRPS21 RNF4 TAF8 MRPS18C RPS19 PGAM1 TP53RK RAN RBMX ASH2L RPA3 RAD9A SUMO2
VPS18 RPL32 SUDS3 SCAP STT3A SPOUT1 NOC4L NIP7 UROD EIF3K FDX2 NDUFS5 CCND2 PDCD2 H2AC20 TEDC1 GOLGA6L22 ISCA2 RPL6 PSTK YBX1 SPDYE5 SMARCB1 F8A1 MYC
SRSF2 TSR1 NDUFB11 YARS2 PSMB4 RPL13A HEATR1 LETM1 GNL2 PYURF SMARCD1 EIF3I CSNK2A2 PHAX NDUFA6 PRELID3B UBL5 LAS1L THAP11 ATP5PB MSTO1 ZNF335 PPP4C EEF2 LSM11
RPP38 SNRPD3 ATP6V0D1 HMGB1 NAA10 RTF1 CTDP1 NUBPL SPIB SS18L2 RAC2 COA7 DHX9 ST20 TRAPPC2L POLR2I SNRPF GTF3C4 SNAP23 DHX8 MRPS18B RPL28 KPNB1 PAX5 SLC3A2
WASHC1 LONP1 RPLP1 WDR74 PMPCA SF3B4 CAD TAF1B DHX35 LARS2 RBX1 ABT1 CPSF4 IMP4 NDUFA2 AIP DHX15 RPL36 MRPL13 DOT1L REXO1L1P CHUK PFDN2 SNAPC2 ATP6AP1
RPS18 ELP6 SNRPC BLNK ARMC7 PABPC1 HUS1 SYNCRIP ATP6AP2 RPS5 GET4 MRPL39 RIOK1 MRGBP PRPF19 EIF3D NSMCE3 UBE2I UFD1 DNAJC17 OGA DCPS NDOR1 MRPL36 FBXO22
CLASRP LAMTOR2 EEF1B2 CDC73 MED30 RRAGC ARPC3 POLR2H NDUFS6 USO1 BATF MRPL33 NAA30 AIRIM GRSF1 VPS28 MRPS23 MTA2 ARHGEF17 PARS2 TRAIP RFC5 RPS4X UPF1 BRD2
POM121 PSMD12 POLR3A ARID1A RPL38 PSMD1 CAB39 CABIN1 UQCRC1 PRPF6 DDX24 NDUFAF1 TBL3 UXT TTC5 IARS1 CDIN1 ZC3H13 XRCC2 FARSA ABCB7 DUX4L8 GRIPAP1 CRACR2B NLE1
B3GNT4 LIPT1 HTR3E AFG2B TRIR EWSR1 CD4 EIF4E EIF2B2 POLR2B RIF1 CCDC183 DAP3 NPIPB5 GPKOW OLA1 LENG1 RANGAP1 CELF3 IMPDH2 VPS50 PAN2 EIF2B5 PIK3R1 SRP72
SETD1A H3-3B COX15 RFLNB FASN ADPRM FBXL5 PDHA2 ATG13 GALP LIX1 IFNA10 TBC1D10C GUCY2F SH3D19 AXDND1 PIMREG ANKRD34C CYP1A1 C12orf56 DBT TMEM65 MACF1 KCNMB1 WDR72
UBQLN4 RBMY1A1 CD72 CGA CYP4Z1 TLE3 ARMCX5-GPRASP2 MRE11 BBC3 HNF4G BPNT1 MRGPRF PCDHGA1 CFAP20DC OR1L4 CD164 CCDC149 PGM2L1 PLAGL2 ZNF423 MYO6 CMKLR1 SUPT7L OLFML1 LINC01619
RGS7 PRB3 MTHFR MAPK1IP1L VAMP7 CDSN ARHGAP10 TERB2 PCDHA1 PCDH10 ZNF570 RGL4 GPRASP2 EMP1 AFF1 VSIG1 DNAJC13 KPNA4 PDE8B DAW1 TMEM107 MAPK9 TYROBP PPIC C1orf35
PAGE1 BTBD17 TDRD3 NCOA2 EPHX1 TOP3B CHL1 FAS INPP5D GPR3 TGFBR1 MUC12 FAM177B AADAT SPIN2A BLK IL2RG ATXN7 TMEM67 CASP10 DOCK2 FBXO33 LOC391322 URAD NCOR2
ACSM5 ARAP2 GRK1 C20orf96 CT47A1 MGA CKMT1B CA13 ZFP64 USP13 USP22 TMEM165 DIRAS2 TARBP1 PEBP1 KAT6A NSD1 PF4V1 EEIG2 ZNF230 SCN2A SATL1 IRX5 ASAP1 ZNF572
PKD1L3 JADE3 OR4A15 SMARCA2 LINC02914 CHST6 DPH7 PMAIP1 NRAP SLC25A11 NFATC3 SLA MAGEA1 QTRT1 ADAM10 FURIN
